Organism: Homo sapiens
Source: Enrichr library LINCS L1000 Chem Pert Consensus Sigs
Set type: genes differentially expressed after treatment with a drug or compound
Resource: https://maayanlab.cloud/sigcom-lincs/#/Download

Up-regulated or higher (244):
COL5A2, ZFP36L2, SEMA3A, PTGIS, SPINK1, CAMKK2, CYTL1, ANP32B, ZNF395, CTSV, CDC20, PELO, S100A2, ASAH1, ZNF165, LMO3, SERPINF1, SLC20A1, PABPC3, TMBIM6, POLD4, MYBL1, ODC1, TBL1XR1, EIF5B,
ZDHHC11, SAMD4A, STAR, CLDN3, APLP2, CCN1, COL14A1, APOH, LSM5, LRIG1, FAP, F5, MRM2, ACTG2, TTR, CR2, WT1, PPIH, CRH, EEF1D, CCP110, LGR4, AIMP2, APOA2, MAN2B1,
COMP, GMDS, SELENOP, GULP1, SYPL1, PHKG2, MIS18A, MFAP4, ACAT1, CHGB, AHNAK2, OLFM1, MITF, ALDOB, CADM1, C4BPB, CHEK2, THBS2, ST14, COL16A1, CST6, ENAH, SCGB1D2, PTDSS1, HOXC6,
HMGB2, CRP, NUP85, ANK2, SCNN1A, EFR3A, IGF2BP3, TRMT11, NFIB, DNMT3B, MOB1A, SCG3, STAB1, MAFG, MS4A1, SLC25A1, ACTA2, TRIM14, THBS1, TSPAN1, NDE1, CHN1, RPS26, SPR, RFC2,
CDH1, SERPINB2, IGF1, CNDP2, MAGEA6, KRT23, CYFIP2, YWHAZ, EREG, PSMG1, LGALS4, TACC3, RAMP1, DDAH1, HOXA5, FNBP1, SMURF2, TOM1L1, TUBB2B, WASHC4, HOXB6, GGCT, CCL20, SFRP1, PBX3,
IPO13, GSTT1, IDE, CCL21, HLA-DQA1, CILP, S100A10, FAM120A, ZNF281, SYNGR2, MELK, TENT5A, PCOLCE, UGT2B15, RPS4Y1, IGF1R, SHC1, IGFBP5, FLG, TAF1D, HSD17B2, VCAN, THBS4, MAP7, MKNK1,
COL3A1, SORL1, SS18L2, SERPINA7, TAX1BP1, TFF1, SYBU, PLAU, SLCO3A1, INHBE, RASGRP3, THY1, MBP, TUBB, GLS, TFF3, DNAJC12, GSTA1, PABPC4, CRIP1, CHAC1, PGAM1, VIP, ESRP1, PPP3CA,
MAGEA12, GATM, GNAS, COL10A1, P2RX5, CRKL, PAWR, U2AF1, GALNT3, PFN2, ANKLE2, GRHPR, MFAP5, AFP, PEG10, CAPN6, GDF15, PID1, TMT1A, MAGEA3, IFIT1, KAT8, ALB, RRS1, NFATC1,
DPYSL3, GRK2, KRT7, NGRN, PIP4K2C, COL11A1, COL9A3, GRB7, POSTN, STX1A, EIF3H, PRSS12, SERPINE2, AK2, FABP1, PAH, ASPN, STAP1, COL15A1, LPIN1, HLA-DMA, GINS2, EPB41L4B, NFATC3, SLC27A2,
TYRP1, HAL, HIP1R, EPCAM, APOA1, E2F2, HOXB5, TATDN2, PTTG1IP, ADARB1, ESRP2, CLTA, CPE, UGT2B4, SMAD1, PAX5, POLG2, TPD52, ANXA5

Down-regulated or lower (247):
ABCC10, ABCG2, ADAMDEC1, ADD3, ADM, AHR, AKAP12, AKR1B1, ALDH3A1, ALOX5, ALOX5AP, ANOS1, ANXA3, APOBEC3G, APOC1, APOD, AQP9, ARHGEF10, ATF3, ATP9A, BCL2A1, BCL3, BLVRB, BPGM, BTN3A1,
BTN3A3, C1QA, C1QB, C5AR1, CA12, CA2, CASP1, CASP10, CCDC86, CCL4, CD14, CD163, CD200, CD300A, CD38, CD52, CD86, CD93, CHI3L1, CHST15, CHST2, CITED1, CLCN3, CLDN5, CLEC2B,
CLEC7A, CLIC2, CLIP3, COLEC12, COX7A1, CRK, CSF2RB, CSGALNACT1, CSRP1, CTNND1, CTSB, CTSL, CTSS, CXCL10, CXCL11, CXCL9, CYBA, CYBB, CYTIP, DAPK1, DBN1, DCHS1, DCUN1D4, DEPP1, DHDDS,
DHRS3, DLD, DLG5, DNTT, DUSP5, EFNB2, EHD2, ERLIN2, FAM107A, FAR2, FCER1G, FCGR2A, FCGR3B, FGL2, FGR, FHL1, FMO2, FOXF2, FPR1, FSD1, FTH1, FXYD3, FZD1, FZD10, G0S2,
GBP1, GCLC, GIMAP4, GMFG, GMPR, GNG11, GPNMB, GPR137B, GZMA, HBB, HCLS1, HERC1, HLA-E, HLX, HOPX, HSD11B1, ID4, IFI16, IFITM1, IRF2, ITFG1, ITGB2, JCHAIN, KAZN, KCNJ2,
KLF9, KLK11, KRAS, KRT13, KRT15, LAMA4, LCN2, LEPR, LGALS8, LILRB4, LPL, LST1, LTF, LXN, LY96, LYPLA1, LYZ, MAFF, MAGEH1, MCTP1, MDK, MEIS2, MLPH, MME, MMP12,
MNDA, MPPED2, MS4A4A, MT1M, MYOF, MYOM2, NAMPT, NANOG, NCK2, NDRG4, NEFH, NFAT5, NID2, NKG7, NKX3-1, NLRP2, NOL3, NOTCH2NLA, NRCAM, NRIP1, NRP1, NUDT4, PDE8B, PFKM, PLBD1,
PLCB1, PLIN2, PLPP3, PNKP, PRF1, PRKAR2B, PSMB8, PSMB9, PTGER4, PTPRE, PTPRN2, RAPGEF2, RASGRP1, RBM15B, RBPMS, REEP5, RGS1, RIN2, RTN1, RTN2, S100A12, S100A8, S100A9, SAMSN1, SCD5,
SERPINB1, SIK1, SLAMF7, SLC14A1, SLC15A2, SLC1A3, SLC25A14, SLC25A37, SLC26A2, SLC47A1, SLC6A8, SLC7A7, SLPI, SMC3, SOCS2, SOD2, SPATS2, SPRY1, SRGN, SUB1, TAL1, TARP, TCIM, TFAP2A, TFPI,
TIPRL, TMOD1, TMSB15A, TNFAIP2, TNFSF10, TP63, TPM2, TPM4, TRIM16, TRIP6, TSC22D1, TSPAN13, TYROBP, UBE2J1, VAMP5, VSIG4, WIF1, XPO7, ZBTB38, ZKSCAN1, ZNF423, ZSWIM8

Gene set: SA-1939126
